Gene-Expression Failure Impairment Rnaseq From Mi Experiment GSE159442 1
Mus musculus, Enrichr library RNAseq Automatic GEO Signatures Mouse

Study: GSE159442
Set type: genes differentially expressed between conditions of a GEO RNA-seq study

Up-regulated or higher (250):
Serpina9 Abca8b Lrp8 Ccar1 Bsn C77370 Tnc Sertad4b Pcdhac1 Ptbp2 Gm13071 Aasdhppt Csmd3 Macrod2 Tnfsf13 Eif4enif1 Ccnt1 Pter Gpr55 Gm26931 Fmo1 Tshz1 Rbp1 Slc2a13 Tm9sf2
Cntnap5a Faxc Epb41l4b Appl1 Atp8a1 Relch Gm6741 Pdcd4 Me2 Ggta1 Arhgap29 Svep1 Cacna1c Tspan32 Eps8l1 Akap17b Sesn3 Glrx2 Fmn2 Fgf14 Pcdh8 Elp4 Matr3 Tanc2 Prkci
Ehbp1 Stc1 BC067074 Fgd4 Gm17131 Dock7 Tox3 Cdh2 Usp4 Tpd52l1 Sybu Plekhd1 Ildr2 Smarca2 Fem1al Fzd3 Zfp65 Sec23a Optc Gm8108 Tenm1 GM10040 Akirin2 Ca12 Slc18b1
Il17rd Zfp451 Cyp19a1 Fndc3b Nkain2 Usp47 Mpdz Igsf1 Negr1 Cep128 Klhl38 Reln Cdc27 Asxl1 Dnah1 Prop1 Nucks1 Serac1 Zfp583 Cd3d Cpa6 Vps13a Pdzrn4 Zim1 Clec18a
B3galt1 Dlg5 Gm17132 Gas7 Cd8a Rbm26 Map9 Zfp40 Ift56 Cacna1d Neo1 Mex3a Zfp811 Zfhx3 Gnal Ankrd6 Tssk4 Kcnn3 Fam184a Prkg1 Nup205 Cacul1 Bnc2 Fam135a Mmp11
Rad50 Gipc2 Golga3 Erlin1 Zbtb7c Tnik AC182748.3 Ahi1 Twist1 Sdr42e1 Bhlhb9 Csmd1 Csmd2 Gm5345 Tspyl5 Gm42857 Megf6 Med23 Slc26a2 Gm18775 Dvl3 Smc2 Zfp92 Twsg1 Kcnd3
AC132444.6 Papolg Gucy2f Zfp60 A330044P14RIK Marchf1 Zkscan16 Tstd1 Ppfibp1 Sh2d6 Gin1 Dnmbp Rrm2b Plch1 Nol11 Dcaf6 Sytl4 Ints10 Top2b Fip1l1 Gm13199 Nol4 Fanci Ak5 Ncam2
Ikzf4 Timp3 Sorbs2 Smarca1 Obi1 Kctd6 Spata1 Usp11 Sestd1 Ercc6 Hs3st3a1 Zbtb43 Aqp4 Pawr Esr1 Ctsk Eea1 Tmem245 Phf14 Ift25 Bgn Sec22a Cbx5 Pkd1l3 Tfpi
Apoo Gm15280 Stxbp4 C2cd4c Zfp62 Zfp617 Fndc3a Zfp935 Gm15379 Phlpp2 Thumpd3 Slco6c1 Cybrd1 Krt2 Disc1 Atrnl1 Kcng3 Smoc1 Zfp423 Gm6871 Vipas39 Eeig2 Xpo1 Adnp Pkia
Tyw3 Slc16a2 Gm37515 4933427D14Rik Gm42785 Mgat5 Sh3pxd2a Gm20768 Esyt3 Klhl23 Ap1s2 Pard3b Yap1 Morc4 Ttf2 9930111J21Rik2 Mapkbp1 Samd8 Hook1 Apc Rreb1 Suco Lonrf2 St6gal2 Lypd1

Down-regulated or lower (250):
Glrx5, Ndufa13, Rpl37a, Scn1b, Nme2, Pirt, Nop53, Cep85, Hapln2, Enho, Sorbs3, Snx25, Qdpr, Prdx5, Ninj2, Litaf, Gpr146, Bcat1, Fam219a, Rps2-ps10, Bax, Urah, Tfeb, Ecd, Nkx2-2,
Cox7c, Pcp4l1, Rps14, Nkx6-2, Ache, Bckdha, Cox8a, Sec14l5, Nos3, Gpr62, Clec2l, Cldn11, Cpm, Kifc3, Ddx54, Kctd8, Tprn, Ndufa3, Cntfr, Plekhh1, Cacng7, F2r, Rbmx2, Prss12, Drc5,
Cdh24, Tns1, Itgb4, Uqcrq, Ccdc24, Rpl10a, Lbhd1, Adss1, Gng11, Gm15427, Ndufa1, Ndufs7, Ndufa7, Cyp2s1, Tmem151a, Rpl18, Slc7a10, Fezf2, AC109138.1, Uqcr10, Grcc10, Fam98c, Smim1, Phldb1, Mag,
Mcam, Ccdc92, Pradc1, Ushbp1, Cldn23, Carmil2, Galnt6, Ubxn1, Psmg4, Kcnip1, Nipsnap2, Nab1, Nts, Myrf, Tmem192, Aars2, Rpl28, Arrdc2, Ddr1, Tspan2, Vgf, Scube2, Carns1, Ndrg1, Pnpla2,
Stac2, S1pr5, Uba52rt, Ndufb7, Adamtsl5, Uqcc2, Tedc1, Arpc1b, Opalin, Nudt9, Adamts4, Rpl13, Prima1, Cyp26b1, Mbp, Fau, Dusp5, AW822252, Ly6a, Mrps16, Josd2, Rps15, Gltp, Slc35f6, Dbndd2,
Bcl7b, Larp6, Pllp, Fa2h, Scrt1, Lgi3, Slfn2, Ckb, Clmb, Sostdc1, Nrtn, Arl2, Mfsd2a, Phlda3, Sgk2, D630003M21Rik, Lynx1, Cers2, Rab37, Hagh, Pctp, Kcnh8, Suclg1, Arsg, Olig1,
Anapc13, Septin4, Gm6345, Uqcr11, Tnni1, Lama5, Fli1, Plp1, Elfn1, Echdc2, Rpl37, Ca7, Mad1l1, Col11a2, Frmd8, Cdc42ep1, Mboat1, Enpp6, Lxn, Capg, Aspa, Csrp1, Plxnb3, Rap1gap, Smtn,
Notch4, Selenom, Kcnab3, Gm4994, Cox6a1, Pigyl, Klc4, Rps16-ps2, Rgs11, Plpp6, Esrra, Pecam1, Ina, Sntb1, Rhog, Snx33, Slc25a45, Sema5b, Cox5b, Adora1, Pim3, Uba52, Duxbl1, Shb, Adam18,
Rps21, Tmbim1, Ebf4, Ctf1, Podxl2, Ca14, Tmem134, Timm13, Sox10, Pcyt2, Rps5, Hif3a, Chd9, Rangrf, Pcbp4, Arhgap22, Glrx3, Tmem125, Ppp1r14a, Trmt9b, Slc39a13, Ndufa11, Sspo, Cnbd2, 1110032F04Rik,
Rgma, Klc2, Marchf2, Ankrd29, Ttyh2, Ecscr, Sla2, Rtkn, Ppfibp2, Atp5f1e, Mtln, Tmem63a, Stard5, Nat8l, Rpl18a, Tecta, Iffo1, Auh, Pnkd, Prr18, Rpusd1, Paqr4, Tppp3, Kansl2-ps, 4933428G20Rik
